Set: Caffeine-93 mg/kg in Water-Rat-Brain-5d
Species: Rattus norvegicus
Database: Enrichr library DrugMatrix
Set type: genes differentially expressed in rat or human cells and tissues after a compound
Resource: https://ntp.niehs.nih.gov/drugmatrix/

Up-regulated or higher (308):
Abcf2, Acly, Acsl4, Acss2, Auh, Akt1, Ankrd13c, Ankrd46, Apoo, Aqp4, Arf4, Arf5, Arl2bp, Arl6ip5, Arl8b, Atp1a3, Atp2b1, Atp5f1a, Atp5f1c, Atp5f1d, Atp5mc3, Atp5pb, Atp6v0b, Atp6v1a, Atp6v1c1,
Atp6v1f, Atp6v1h, Atrnl1, Bcas1, Brk1, Brox, Btbd3, Btg2, Btg3, Bzw1, Bzw2, C1galt1c1, C1h11orf58, C1h9orf40, C1qbp, Calb1, Calm2, Calm3, Canx, Ccni, Cd2bp2, Cd63, Cdc50a, Cdk19, Cic,
Cisd2, Clp1, Cltc, Cnksr2, Cnn3, Cnot2, Cnot7, Cops2, Cops9, Crym, Cs, Cspg5, Csrp1, Cstb, Cul3, Cxxc5, Ddn, Dennd5a, Dnaja2, Dnpep, Dstn, Dusp7, Dync1i2, Dync2li1, Dynlt3,
Dyrk2, Eef1b2, Ei24, Eif2s2, Eif5, Eln, Enc1, Ergic1, Fads1, Fam151b, Fbxo9, Fbxw11, Fez1, Fkbp1a, Fos, Gda, Gdi2, Gja1, Glul, Gnai1, Gpm6a, Gpm6b, Gstm1, Gstm5, Gstp1,
Habp4, HIAT1, Hif1a, Higd2a, Hmgn1, Hnrnpk, Hnrnpm, Hprt1, Hsbp1, Hspe1, Id3, Ikzf5, Ints13, Ipo7, Itih3, Itpa, Kifap3, Kmt2c, Lage3, Laptm4b, Ldha, Ldhb, Lhpp, Lmo4, LOC494529,
LOC690109, Lrpap1, Lrrc4c, Lrrc57, Lsm14a, Ltap1, Ly6h, Maf1, Mal2, Map3k12, Mapk8ip1, Mapt, Marchf6, Mast3, Mat2b, Mdh1, Meg3, Mfn2, Mgp, Mmd2, Mrfap1, Mrps23, Mrps33, Mrps35, Msl2,
Mt3, Mtpn, Mxd4, Myh11, Nap1l4, Napg, Ncdn, Ncln, Ndfip1, Ndufa3, Ndufa5, Ndufb11, Ndufb8, Ndufs7, Nedd4, Nefm, Negr1, Nek7, Nell1, Nfib, Nisch, Nlgn2, Nme2, Nrep, Nsmf,
Nudt4, Oxr1, Pacc1, Pcbp1, Pdpk1, Pecr, Pfdn5, Pgam1, Pgk1, Phpt1, Phyhip, Pitpnb, Pkp4, Plcb1, Plk2, Plpp3, Polr2g, Pon2, Popdc2, Ppfibp1, Ppp1cb, Ppp1r9b, Ppp2cb, Ppp2r5c, Prr13,
Psat1, Psma2, Psma4, Psmb7, Ptpn11, Rab5if, Rab6a, Rad23b, Ranbp9, Rapgef4, Rdh14, Rere, RGD1564906, Rhot1, Rims1, Rnase4, Rnasek, Rnf10, Rpl23, Rps11, Rps17, Rps19, Rps3a, Rps7-ps20, Rps8,
Rpsa, Rtn4rl1, S100a16, S100b, Scg5, Scn1b, Sdcbp, Sdhd, Selenof, Selenoi, Selenow, Serpini1, Sf3b2, Slc12a5, Slc30a9, Slc39a10, Slc6a1, Smim14, Snw1, Snx3, Snx5, Sorbs1, Sort1, Sparcl1, Spred2,
Sptlc1, Srsf11, Ssx2ip, Stard7, Stip1, Stx6, Sub1, Sv2b, Synj1, Synj2, Syt4, Syt5, Tacr1, Tagln, Tardbp, Tceal8, Tfrc, Thada, Timm10, Timm13, Tm9sf2, Tmed7, Tmem11, Tmem38a, Tmem50a,
Tmem59l, Tmem9b, Tpd52l1, Tprg1l, Tpt1, Trappc13, Trappc2, Trim35, Tspan3, Ttc19, Ttyh1, Tusc3, Txn1, Tyrobp, Uba2, Ube2b, Ube2v2, Uqcrh, Usp14, Vdac3, Vim, Vmp1, Vsnl1, Wbp2, Wdr13,
Wsb2, Ywhae, Ywhah, Zfp330, Zfp36l1, Zfp638, Zfx, Zwint

Down-regulated or lower (292):
Tmem222, Akr1a1, Eif4ebp1, Plcg1, Srsf5, Babam2, Hal, Map2k5, Bag6, Cox19, C5h1orf122, Enpp2, Arhgap21, Sppl2b, Uchl1, Ppp3ca, Susd4, Rpl6, Inpp4a, Nnat, Nap1l1, Vps4a, Stmn2, Dlgap4, Atraid,
Strn4, Bsn, Sms, Patz1, Cgrrf1, Mag, Kctd15, Hdgfl2, Kcnab2, Smad5, Ift38, Psmc2, Rrad, Pts, Apoa1, Pi4ka, Sgta, Aldoc, Mgst1, Tcp1, Grin1, Numa1, Phldb1, Prkar1a, Gatad2b,
Cdc42, Mtcl1, Ap1s2, Arl8a, Tle5, Arl4a, Psmd2, Baiap2, Macroh2a1, Gsta2, Baat, Cyb561, LOC100125365, Cbx6, Rasl10b, Fem1b, Pnrc1, Camsap2, Gga3, Ttc13, Ifngr1, Map1b, Camk2n2, Sncb, Mpp1,
Acap3, Tyro3, Scd2, Mdc1, Acta2, Pex2, Tbc1d9b, Rraga, Kdm5b, Fam107a, Chst10, Axl, Nrbp2, Cldn11, Cfl1, Amfr, Stmn1, Cadm3, Sae1, Slc25a3, Puf60, Rabl6, Dusp8, Sap30bp, Msantd4,
Scn4a, Rps15, Gstt3, Rab15, Ypel3, Clcn1, Shank3, Tmem41a, Anapc2, Slc6a18, Eif3a, Itm2c, Gng3, Ndrg4, Penk, Coa5, Farsb, Emc10, Birc2, Kctd9, Ptgds, Spag9, Ahdc1, Zfhx4, Septin4,
Smpd1, Hspa5, Nudt3, Htr2c, Plec, Cartpt, Hspa8, Psmd6, Tpsb2, Cd2ap, Banf1, Coprs, Ndufb10, Rpl29, Retsat, Cabp1, Carhsp1, Marcksl1, Pik3ca, Gria2, Pabir1, Strn, Fdps, Klf9, Capn15,
Samm50, Gap43, Fth1, Slco2b1, Ninj2, Abcb6, Hgs, Cyrib, Gclc, Faap24, Spns1, Nrsn1, Fermt2, Wdfy1, Kmt2b, Pcsk7, Csde1, Ccdc174, Adora3, Gnb1, Zeb1, Pklr, Bach1, Spetex2gl1, Swi5,
Rps6, Usf1, Atp13a2, Adra2b, Camk2b, Mycbp2, Lrpprc, Rhog, Prkag2, Cx3cl1, Cplx2, Ip6k1, Ank2, Rabep1, Kansl3, Elfn2, Pc, Megf8, Nat8f3, RGD1565157, Isg20l1, Degs1, Ddx24, Grhpr, Schip1,
Nptxr, Ywhag, Vps25, Setd1a, Ina, Kif21a, Son, Sst, Tmcc2, Sgcb, Slc25a36, Ppm1f, Larp7, Chd3, Klc2, Hdac11, Atp5po, Kiaa0930, Pip5k1c, Cox17, Bap1, Ccng1, Ephx1, Gpr85, Pmvk,
Mgat3, Fbrsl1, Pitpnm1, Nherf1, Tspan31, Stx1b, Glod5, Mob4, Ibsp, PMF31, Hmga2, Calcr, Tac1, Slc16a1, Prelid1, C20h6orf136, Rtn4, Epb41l1, Pdia3, Myo9b, Uqcc2, Zfp219, Chst2, Prph, Lrp1,
Mbp, Fam53a, Trak2, Ar, Klc1, Cnot9, Tgoln2, Ccnk, Pde10a, Ckap5, Svip, Cul7, Nptn, Dek, Cdr2, Ggh, Tnf, Glra2, Nit1, Sulf2, Ghdc, Kcna2, Pigu, Kmt5c, Lhfpl6,
Selenop, Stmn3, Ppp1r1b, Elp1, Smim48, Necap1, Sparc, Clu, Med1, Spop, Upf3b, Ptpn21, Ubr4, Cfap36, Rps20, Ppp4r3a, Tspyl4
